Set: BG-1004
Species: Homo sapiens
Database: Harmonizome dataset LINCS L1000 CMAP Chemical Perturbation Consensus Signatures
Set type: small molecule perturbation
Association: gene-small molecule associations by differential expression of gene following small molecule perturbation
Measurement: gene expression by L1000 assay

Increased expression (4):
- TATDN2 (TatD DNase domain containing 2)
- APLP2 (amyloid beta precursor like protein 2)
- VGF (VGF nerve growth factor inducible)
- OSTM1 (osteoclastogenesis associated transmembrane protein 1)

Decreased expression (5):
- MTA1 (metastasis associated 1)
- CHST3 (carbohydrate sulfotransferase 3)
- SUV39H1 (SUV39H1 histone lysine methyltransferase)
- ACAT2 (acetyl-CoA acetyltransferase 2)
- PMF1 (polyamine modulated factor 1)
